LJP009 PC3 24H-JWE-035-10
Homo sapiens, Enrichr library LINCS L1000 Chem Pert

Set type: genes differentially expressed after treatment with a drug or compound
Resource: https://clue.io/

Up-regulated or higher (159):
SQSTM1, TFF1, DMBT1, CSGALNACT1, DUSP5, FAM50A, H2BC6, CLDN18, ADGRG2, GNS, STOM, LPIN1, AGR2, TGFBR3, SLC2A3, WASF3, MAF, CDKN1C, AVPI1, IER5, BAMBI, SIK1, RGS2, ASS1, CTNNA1,
PNMA1, TOB1, TIPARP, MUC13, ETV1, DDX17, PF4, HEPH, RSRP1, LDOC1, KCNK1, SOX9, OSTM1, GSDMB, NQO1, OLFM4, CD55, CCNG2, FADS1, MMP1, RPS4Y1, ZBTB35, VCL, FDFT1, SERINC5,
EIF4G3, NR2C1, LGMN, ACSL3, TOX3, TFPI, CBLB, TOB2, ALDOC, CEMIP2, LITAF, IGHM, SLC19A2, H2BC5, RHOF, BHLHE40, EZR, H2BC21, YPEL5, ADGRG6, ENPP4, BNIP3L, ENPP1, H2BC4, CXCL1,
H3C10, TUBA1A, GREM1, PROM1, ARG2, RARRES1, MAFF, SAT1, CCDC85B, SLC12A2, WASHC4, IFI6, LDLR, KCNN2, H2BC12, STXBP1, TPD52L1, CREG1, LAPTM4B, TENT5A, INSIG1, ITPRID2, CITED2, PMAIP1, TST,
NR4A3, TPP1, MAP1LC3B, ASMTL, SF1, BTG1, LEPROT, SRGN, H2AC25, GCNT3, NR4A2, DUSP6, HOXA10, S100P, PAPSS1, HIP1R, PCDH9, SPINK4, H4C8, PEG10, H2BC7, ETV5, CLGN, NDNF, SQLE,
GDF15, IRS2, CCDC92, ZNF331, H2AC6, LSS, SCD, NEU1, PAPSS2, H1-2, TSPAN13, FZD7, DST, RTN3, ATF3, DDX3Y, PTP4A1, MACF1, PRRG1, CTH, CDKN1A, PCDH17, SECISBP2L, H2BC12L, TPST2,
PLK2, NPC1, MMP3, GPRC5A, DNAJC6, IDI1, PBX3, PHLDA2, WWC3

Down-regulated or lower (159):
AKAP12, ALDH1A1, ALDH1A3, ANP32A, AQP1, AQP3, ARHGDIB, AZGP1, C1R, C1S, C3, CA12, CACYBP, CALML3, CASP8, CCDC86, CCNA2, CDC25A, CDC6, CDK4, CDKN2C, CFH, CFI, CHEK1, CILP,
COL1A2, COL6A2, CRCT1, CSTA, CXCL14, DEK, DHRS3, DTL, ECI2, EFEMP1, EIF5A, ENPEP, EREG, EXOSC4, FABP7, FANCI, FEN1, FGFBP1, FLG, GATM, GINS1, GINS2, GINS3, GSTA1, HDGFL3,
HELLS, HMGA2, HMGCS2, HOPX, HSPB1, HSPE1, ID3, IFI16, IGF1, IGFBP2, IGFBP3, IGFBP7, IGL, IKBKE, IL1B, IL1R1, IVL, JADE2, JCHAIN, KLHDC3, KLK10, KRT14, KRT5, KRT6A, LEF1,
LGALS3BP, LMNB1, LOC100505650, LOXL1, LRRC17, MAL, MAPK13, MAPKAPK3, MCM10, MCM2, MCM3, MCM4, MCM5, MCM6, MFAP2, MLLT11, MRPL15, MSH6, MTHFD1, MYBL2, NDUFA9, NIBAN1, NMI, NMU, NNT,
NOP16, NUCKS1, PAICS, PCLAF, PCOLCE, PDGFD, PDSS1, PEA15, PIP, PKP1, PLBD1, PLEKHJ1, POLE2, POLR2I, PSMB8, PTGIS, PTP4A3, RAD23B, RAD51, RAD51AP1, RFC2, RFC3, RGS5, RPIA, S100A2,
S100A4, S100A7, SERPINB2, SERPINE1, SERPINF1, SHCBP1, SLC27A2, SLURP1, SNRPB, SORBS3, SPARCL1, SPC25, SPRR1A, SPRR1B, SPRR2B, SRSF7, STMN1, SUV39H1, TACSTD2, TF, TFAP2B, TFDP1, TIPIN, TUBB, TYMS,
UMPS, VCAN, VTCN1, WFDC2, WNT5A, WT1, XIST, ZNF22, ZNF512B
